Organism: Homo sapiens
Source: Enrichr library LINCS L1000 Chem Pert
Set type: genes differentially expressed after treatment with a drug or compound
Resource: https://clue.io/

Up-regulated or higher (61):
- ACSBG1 (acyl-CoA synthetase bubblegum family member 1)
- ADAM23 (ADAM metallopeptidase domain 23)
- ADCK2 (aarF domain containing kinase 2)
- ADCY2 (adenylate cyclase 2)
- ADH5 (alcohol dehydrogenase 5 (class III), chi polypeptide)
- ALDH7A1 (aldehyde dehydrogenase 7 family member A1)
- ARHGAP25 (Rho GTPase activating protein 25)
- ARHGEF6 (Rac/Cdc42 guanine nucleotide exchange factor 6)
- ARL4C (ARF like GTPase 4C)
- ASPN (asporin)
- ASRGL1 (asparaginase and isoaspartyl peptidase 1)
- ATP5PO (ATP synthase peripheral stalk subunit OSCP)
- AURKA (aurora kinase A)
- BAHCC1 (BAH domain and coiled-coil containing 1)
- BCLAF1 (BCL2 associated transcription factor 1)
- BIRC3 (baculoviral IAP repeat containing 3)
- BMAL1 (basic helix-loop-helix ARNT like 1)
- BTF3P11 (basic transcription factor 3 pseudogene 11)
- C11orf71 (chromosome 11 open reading frame 71)
- CAP2 (cyclase associated actin cytoskeleton regulatory protein 2)
- CCDC22 (CCC complex scaffolding subunit CCDC22)
- CCDC59 (coiled-coil domain containing 59)
- CCR9 (C-C motif chemokine receptor 9)
- CDH3 (cadherin 3)
- CETN3 (centrin 3)
- CHN1 (chimerin 1)
- CLDN7 (claudin 7)
- COL8A2 (collagen type VIII alpha 2 chain)
- COPS7B (COP9 signalosome subunit 7B)
- COPS8 (COP9 signalosome subunit 8)
- COX7C (cytochrome c oxidase subunit 7C)
- CSHL1 (chorionic somatomammotropin hormone like 1)
- CTNNA1 (catenin alpha 1)
- CYP51A1 (cytochrome P450 family 51 subfamily A member 1)
- DLEC1 (DLEC1 cilia and flagella associated protein)
- DNASE2 (deoxyribonuclease 2, lysosomal)
- DPYSL4 (dihydropyrimidinase like 4)
- DTL (denticleless E3 ubiquitin protein ligase adapter)
- DYRK1B (dual specificity tyrosine phosphorylation regulated kinase 1B)
- ERG (ETS transcription factor ERG)
- GAR1 (GAR1 ribonucleoprotein)
- GP2 (glycoprotein 2)
- IGFBP1 (insulin like growth factor binding protein 1)
- IL17RC (interleukin 17 receptor C)
- KLHL20 (kelch like family member 20)
- LGALS4 (galectin 4)
- LOC400084
- NOS3 (nitric oxide synthase 3)
- NPM1 (nucleophosmin 1)
- NR0B1 (nuclear receptor subfamily 0 group B member 1)
- NR0B2 (nuclear receptor subfamily 0 group B member 2)
- PRCP (prolylcarboxypeptidase)
- PTGES3 (prostaglandin E synthase 3)
- SLC5A6 (solute carrier family 5 member 6)
- SNCA (synuclein alpha)
- TRIM13 (tripartite motif containing 13)
- UFM1 (ubiquitin fold modifier 1)
- ZKSCAN4 (zinc finger with KRAB and SCAN domains 4)
- ZNF821 (zinc finger protein 821)
- ZNF83 (zinc finger protein 83)
- ZNF862 (zinc finger protein 862)

Down-regulated or lower (44):
- ADAMTS2 (ADAM metallopeptidase with thrombospondin type 1 motif 2)
- ADCY3 (adenylate cyclase 3)
- ADCY9 (adenylate cyclase 9)
- AKAP9 (A-kinase anchoring protein 9)
- ANK2 (ankyrin 2)
- ANKRD10 (ankyrin repeat domain 10)
- APMAP (adipocyte plasma membrane associated protein)
- APPBP2 (amyloid beta precursor protein binding protein 2)
- ASGR2 (asialoglycoprotein receptor 2)
- ATP5MJ (ATP synthase membrane subunit j)
- ATXN7L1 (ataxin 7 like 1)
- BET1 (Bet1 golgi vesicular membrane trafficking protein)
- CAPNS1 (calpain small subunit 1)
- CCND3 (cyclin D3)
- CDC14B (cell division cycle 14B)
- CDC16 (cell division cycle 16)
- CDC45 (cell division cycle 45)
- CDK1 (cyclin dependent kinase 1)
- CLOCK (clock circadian regulator)
- CSGALNACT2 (chondroitin sulfate N-acetylgalactosaminyltransferase 2)
- CTSE (cathepsin E)
- DRAM1 (DNA damage regulated autophagy modulator 1)
- EIF2B3 (eukaryotic translation initiation factor 2B subunit gamma)
- ENPP1 (ectonucleotide pyrophosphatase/phosphodiesterase 1)
- FBXW4P1 (F-box and WD repeat domain containing 4 pseudogene 1)
- FUBP1 (far upstream element binding protein 1)
- GNRHR (gonadotropin releasing hormone receptor)
- GYG2 (glycogenin 2)
- HLA-DRA (major histocompatibility complex, class II, DR alpha)
- HROB (homologous recombination factor with OB-fold)
- HSPA1A (heat shock protein family A (Hsp70) member 1A)
- ICAM3 (intercellular adhesion molecule 3)
- IFT122 (intraflagellar transport 122)
- KEAP1 (kelch like ECH associated protein 1)
- LYRM1 (LYR motif containing 1)
- MELK (maternal embryonic leucine zipper kinase)
- NALF2 (NALCN channel auxiliary factor 2)
- PIERCE1 (piercer of microtubule wall 1)
- PPP1R7 (protein phosphatase 1 regulatory subunit 7)
- PTK2B (protein tyrosine kinase 2 beta)
- RNPS1 (RNA binding protein with serine rich domain 1)
- SDHB (succinate dehydrogenase complex iron sulfur subunit B)
- STAT3 (signal transducer and activator of transcription 3)
- TMEM230 (transmembrane protein 230)

Gene list: CPC007 A549 6H-BRD-K13665914-10.0
